Organism: Homo sapiens
Source: Enrichr library RNAseq Automatic GEO Signatures Human
Set type: genes differentially expressed between conditions of a GEO RNA-seq study

Up-regulated or higher (250):
H4C2, LGSN, RPS3AP6, ERMAP, SLC24A1, ATRX, GOT1, HNRNPUL1, TKFC, H4C1, H2BC12L, SERPINB5, FAIM, CNTRL, HBS1L, ELAVL2, MLH1, H3C2, DPYSL2, NCOA5, PIR, RBMX, EIF4B, DEPDC1, NDUFC2,
KIAA0825, H1-4, MT-ND3, IARS1, PLK1, H2AC20, MRPS27, HMMR, KIF14, TRIM16L, DIO2, RP11-371A22.1, SSRP1, H4C9, STARD7, SMAD6, H4C8, IMPACT, EPRS1, TXNRD1, EEF1A1P6, ASNS, HSPD1, FECH, H2AC13,
HPD, RAB4A, PDE1A, CPLANE1, DDR2, TOP2A, MRPL45, RRM1, USP40, PSAT1, FH, FOCAD, PHGDH, CENPE, H4C3, TRIM66, CHP1, H3C4, QARS, H2BC18, H2AC14, PSPH, PZP, PCSK1, H2BC10,
ABCB7, ODC1, HMGB3, PRKDC, NEURL1B, GLUL, EIF3L, NUDT3, RSL24D1, IPO5, RPS2P5, ASPM, H2AC12, FAABTP, STAG1, ATL3, NT5DC2, USP22, RBM3, ALDH3A2, LRBA, CCT8, TPT1P12, PFAS, CYB5D2,
H2BC8, IDH1, H2BC11, CORO7-PAM16, ASS1, TMT1A, H2BC5, PRIM1, RP1-34B20.21, H2AX, CCDC7, CARS1, ZBTB14, MAP1B, DYNC2H1, H3C7, RPLP0, H3C8, DHFR, CCNG1, SLC1A5, LMNB1, WARS2, DPH5, SLC12A2,
HENMT1, IMPDH2, VIT, H2AC6, CSDE1, EEF2, TMEM267, CCT6A, TDRD9, AC009950.1, H2BC4, ATP5F1A, H2BC9, H2BC7, DHX9, GUCY1A2, H3C14, SMIM11, MCTP1, H2AC7, PDCD4, H4C11, H2BC15, PRR11, H4C5,
HSP90AB1, PCDH17, OXCT1, H2BC12, CRTAP, GABPA, H1-2, KIF20A, HLCS, TSC22D3, SLC25A3, CEBPG, ABCC4, H2AC8, KRCC1, PARVA, IPO4, SACS, POTEKP, EEF1B2, H2BC17, PDE3B, TOMM20, EEF1A1, XPOT,
ARHGAP18, TUFM, KMT5A, MT-CO3, EIF3F, NIBAN1, CNTN1, H2AC21, GAS2L3, LRP1B, GOLIM4, ALDH3A1, TRIM74, WDR35, SARS1, HTRA1, SREBF1, ADSL, MYLK3, SELENBP1, FBXO21, RPL6, SUMF2, CBS, PI15,
COBLL1, H2AC4, H1-5, SLF1, CPS1, TSC2, ATOH8, POLR1E, RP11-1264N5.1, NQO1, H3C1, ABCG2, H2AC19, UNC5B, FLNA, TM7SF3, ABCC2, OPA1, SLC7A11, NDUFS1, FXR1, ARB2A, CHMP3, ZWINT, SNCA,
CCNB1, HSPA8, PZP2P, SEPHS1, TKT, H3C10, SLC9D1, NCAPD2, AARS1, MTIF2, H2AC16, HAUS4, CENPF, H2AC17, PPP1R10, EEF1G, POLA1, GDI2, H3C15, H2BC13, H2AC11, XPNPEP3, FAM168B, RPL5, HNRNPA1L3

Down-regulated or lower (250):
ACTBL2, ADM, ANGPTL4, APOL1, APOL2, APOL3, AREG, ARFGAP3, ARFGEF3, ARID5A, ARL5B, ARNT2, BCL3, BCL6, BHLHE40, BIK, BIRC3, BLZF1, BMP6, BTN3A1, C1QTNF1, C1R, C1S, C3, CCL5,
CCR1, CD46, CD68, CDKN1A, CEBPB, CEBPD, CEMIP2, CFB, CHST11, CLDN1, CLEC2B, CP, CPM, CREM, CRKL, CTC-435M10.3, CXCL10, CXCL11, DDX60, DDX60L, DEGS1, DHX58, DNAJC25, DUSP1, DUSP16,
DUSP5, EFNA1, ELF3, ELFN2, ELL2, ENTPD7, EPAS1, EPGN, EPHA2, ERO1A, ERRFI1, ETS2, EVL, F3, FA2H, FAM110C, FAM234B, FNDC3A, FOS, FOSL1, FSTL3, FTH1, FZD4, GALNT2, GBP3,
GCNT3, GLRX, GPCPD1, GRAMD1B, H1-0, H2BC26, HELZ2, HERC5, HES4, HILPDA, HK2, HLA-B, HLA-C, HLA-E, HRH1, HSH2D, HYCC2, ICAM1, IFI16, IFI27, IFI35, IFI44, IFI44L, IFI6, IFIH1,
IFIT1, IFIT2, IFIT3, IFIT5, IFITM1, IFITM2, IFITM3, IFNGR1, IGSF8, IL1RAP, IL4R, IL7R, INSIG2, IRAK2, ISG15, ISG20, ITGA2, ITGA5, ITPRIP, JPH2, JUNB, KIAA0513, KLF5, KRT17, LIPK,
LPIN2, MAP3K8, MARVELD1, MAT2A, MCL1, MPZL2, MUC13, MX2, MXD1, MYPN, NDRG1, NEDD9, NFKBIZ, OAS1, OAS2, OAS3, OASL, OLR1, OTUD1, PALM2AKAP2, PARP10, PARP9, PCDH1, PDK4, PDP1,
PFKFB4, PGM2L1, PHF11, PHLDA1, PHLDB2, PICALM, PIM1, PLAUR, PLIN2, PLOD2, PLSCR1, PMP22, PPFIA4, PPP1R3B, PPP2R5B, PRDM1, PRMT9, PSG1, PSG4, PSMB9, PTGER4, PTTG1IP, RAB30, RELA, RGS2,
RHOQ, RIGI, RNF169, RNF223, RORC, RP11-61L23.2, S100A11, SAMD9, SAMD9L, SAT1, SBNO2, SDC4, SDR16C5, SEC24D, SEMA4B, SERPINE1, SERPINE2, SERPING1, SHFL, SLC16A3, SLC1A3, SLC26A6, SLC26A9, SLC2A1, SLC2A3,
SLC6A8, SLFN5, SLX1B, SMCR8, SMIM11B, SMTN, SNX33, SOCS3, SP100, SP110, SQOR, STAT1, STAT2, STAT3, STAT5B, STK17A, STOM, TAP1, TBC1D2, TCIM, TDRD7, TGFBR1, THSD4, TMC5, TMPRSS3,
TNFAIP3, TNFRSF12A, TNFRSF21, TNFSF10, TNS4, TPBG, TRANK1, TRIB1, TRIM21, TRIM22, TUBA4A, UBA7, UBC, UGCG, USP18, VMP1, VTN, VWA5A, WDR45B, XAF1, ZBTB43, ZC3H12C, ZC3HAV1, ZFP36, ZMYND8

Gene list: High Throughput Events Prmt9 GSE63953 1
Study: GSE63953
